# AIRE KO MOUSE GSE2585 CREEDSID GENE 272

Organism: Mus musculus
Source: Enrichr library TF Perturbations Followed by Expression
Set type: genes differentially expressed after knockdown, knockout, mutation or overexpression of the named gene
Resource: http://www.ncbi.nlm.nih.gov/geo/

Up-regulated or higher (298):
Cldn4 Bcl10 Gnai3 Osmr Myadm Ahnak Ero1b Cldn7 Ralgds Sphk1 Slc66a2 Atp6v0e2 Ybx1 Chga Usp34 Rnase4 Alas1 Eif5 Srsf2 MT2A Ppp2r1a Gstm1 Cish Lamc2 Plk2
Elf3 ADSS Nherf1 Cog6 Rfng Ubp1 Pdk4 Rmnd5a Gnb2 Anxa6 Krt6a Sgk1 Rela Sec16a Arl6ip5 Plaur Capns1 Syf2 Glmp Rnh1 Ndufv1 Litaf Ets2 Pptc7 Atf4
Cdkn1c Rragc Arl2bp Dennd2b Map2k3 Pigq Krt18 Fosb Casp4 Sat1 Sbds Sar1a Sprr2e Rbms1 Gsto1 Clk1 Pth Sprr1a Ubb Actc1 Hsp90ab1 Nupr1 Muc1 Tpt1 Srrt
Lamp1 Col7a1 Rpl28 Tiparp S100a6 Myl1 Krt8 Arf1 Krt17 Acot9 Sprr2b Rars1 Igfbp3 Dcn Tmem176b Igf2bp2 Cd9 Etf1 Svil Cdcp1 Col6a1 Adam8 Pkp2 Rpl19 Prkcd
Tuba1c F11r Zwint Hspb8 Cxcl2 Xpo6 Sqstm1 Anapc5 Nfkb1 Rab20 Map7d1 Epha2 Klhl21 Cnot1 Eya2 Cstb Lgals3 Rac1 Vcl Atp6v1b2 Alox15 Sfr1 Cebpb Flnb Plet1
Krt19 Tuft1 Ankrd28 Tgif1 Cp Hdlbp Ccl25 Sox4 Rps28 Gsk3a Spint1 Tacstd2 Emp1 Sfn Eif3g Wfdc2 Twsg1 Cd14 S100a10 Cdkn1a Ppp1r15a Tmem176a Hdac5 Sptan1 Slc12a2
Anxa2 Atp6v0c Ywhaz Gsn Itgb1 Mprip Pi4k2a Meg3 Eif4g2 Ldha Gnas Rtn4 Pim3 Brox Rpl8 Fosl1 Rpl13 Noct Dnaaf10 Serpinb2 Shroom3 Mycbp2 Ptpn13 Clic4 Ell
Hmox1 Nfe2l2 Hbs1l Pnp Pigr Errfi1 Csnk1d F3 Btg2 Col4a2 Arpc2 Cyth2 Ccng2 Cd164 Sidt2 Hnrnpm Sertad1 Eif1 Myl12b Nfkbia Rnf19b Fam107b Myl12a Ly6e Msln
Anxa1 Actr3 Icam1 Irf6 Junb Lima1 Mef2d Rpl3 Ezr Dvl1 Lmna Polr2k Crybg1 Rps3 Slc25a25 Crip2 Hspa9 Pabpc1 Eef2 Cd99 Ctnnd1 Osbpl5 Basp1 Tagln2 Tor1aip2
Vps37c Gnb3 Hes1 Rps5 Ubap1 Plk3 Papss1 Tuba1a Thrap3 Tmem43 Fhl2 Rhou Eef1a1 Stat3 Irf9 Ewsr1 Qars1 Foxa1 Ccnl2 Klf10 Acta1 Surf4 Pkm Clu Ndrg1
Isoc1 Unc45a Polr2m Plp2 Midn Rgl2 Ighg1 Snrpb Plac8 Aamp Bcl3 Ptms Ltf App Stk40 Rap1gap Pim1 Psme4 Cox7c Col6a2 Nrep Grina Reg3g Rnf10 Cebpd
Tpm1 Bsg Plat Serp1 Ppl Rpl34 Txnrd1 Ppp1r15b Cd74 Ifi27 Igf2 Gspt1 Pttg1ip Rnf4 Wsb1 Ier3 Rack1 Gadd45a Gadd45b Mfge8 Zfp36 Kcnk1 Klf5

Down-regulated or lower (241):
Psmc2, Tomm7, Rps10, Egr2, Htra1, Morf4l1, Klf2, Zfr, Nucleolin, Socs2, Rpl7, Hspa8, Wbp1l, Cox6c, Ifi35, Prpf38b, Fam98a, Lims1, Rplp1, Ddx17, Ptger4, Cavin3, Prnp, Mx2, Gnai2,
Amot, Slc20a1, Hsp90b1, U2af2, Chuk, Dstn, Tmsb4x, Rdx, Msn, Fabp5, Cst3, Snai2, Fmo1, Atp5pf, Clca1, Ski, Ifitm3, Srsf3, Dnajb1, Tap2, Apoe, Gng5, Fscn1, Ramac, Id2,
Gas5, Ifrd1, Ssrp1, Jchain, Tubb3, Spg21, Dnaja1, Rpl5, Tpm4, Cnn3, Cxcl9, Actn1, Hspa5, Egr1, Rpl7a, Nf2, H2az1, Mgp, Ndufb5, Cd24a, Sumo3, Rpl18, Mx1, Ctss, Pgrmc1,
Npm1, Macf1, Mff, Ch25h, Gbp3, Stx7, Rpl10, Ddit4, Cpsf3, Psmc6, Zfp36l1, Psma6, Snx3, Txnip, Rab18, Ctnnb1, Slc25a4, Ptp4a1, Cdk8, Ifit2, Efs, Rps24, Rpl41, Ivns1abp, Fos,
Nfkbiz, Hmgb3, Arglu1, Lasp1, Klf4, Dock9, Nhp2, Cpxm1, Nav2, Ier2, Cct4, B2m, Srsf9, Anp32b, Atp5mk, Hp1bp3, Ccl5, Ctsl, Eif4a2, Dbnl, Ube2r2, Pcbp1, Psmb10, Rgs3, Romo1,
Id1, Lsm3, Tpm3, Pthlh, Fam120a, Sod1, Arpc3, Hsp90aa1, Ctps1, Hsph1, C3, Fezf2, Tmem234, Marcks, Ppp1cc, Rps27a, Rplp0, Abracl, Gja1, Psmb8, Ccn1, Stx4a, R3hdm1, Rxrb, Cyfip1,
Acta2, Socs3, Snrnp25, Ifi211, Birc2, Rps2, Ptges3, Rbbp7, Uqcrb, Smc4, Fam13b, Cxcl10, H3f3b, Hspa1b, Apex1, Rnf181, Tmem123, Ociad1, Parp2, Atp1b3, Ptma, Sdhb, Ss18, Rps19, Igkc,
Ccn2, Trgv2, Ablim1, Rpl21, Ppia, Anxa4, Tsc22d1, Atf3, Mdk, Ddx5, Zranb2, Pisd, Zzz3, Stat1, Hspe1, Vmp1, Tmem119, Hnrnpa2b1, Rsrp1, Ubd, Otud4, Psma3, Usp18, Hif1a, Gadd45g,
Hpgd, Actg1, Rnpepl1, Psmb9, Pepd, Thbs1, Srsf11, Atp6v1g1, Ccl22, Hmgn1, Gpx3, Jun, Rps11, Timp3, Hspa1a, Skap2, Dnajb4, Adm, Akirin2, Ddx51, Nipsnap2, Ndufa5, Txndc16, Iglc2, Selenof,
Rflnb, Itm2b, Uqcrq, Rps6, Gas1, Slco5a1, Cnn2, Paxbp1, Matr3, Rgs2, Snrpe, Gbp7, Rsad2, Smad1, Fth1, Upf3b

Study: GSE2585
